CB-20-ND22_0.01uM
Homo sapiens, Harmonizome dataset NIBR DRUG-seq U2OS MoA Box Gene Expression Profiles

Dose=0.01uM, (2S)-2-[[(2S)-2-[[cyclohexylmethyl(hydroxy)phosphoryl]amino]-4-methylpentanoyl]amino]-3-(1H-indol-3-yl)propanoic acid, Endothelin-Converting Enzyme (ECE) Inhibitors targeting ECE1, ECE2 (Novartis, 10028014)

Link: https://pubchem.ncbi.nlm.nih.gov/compound/10028014
Set type: drug perturbation
Association: gene-drug perturbation associations by differential expression of gene following drug perturbation
Measurement: gene expression by RNA-seq

Increased expression (13):
- DHRS2 (dehydrogenase/reductase 2)
- MYL2 (myosin light chain 2)
- BATF (basic leucine zipper ATF-like transcription factor)
- ELOB (elongin B)
- RPL11 (ribosomal protein L11)
- RPL35 (ribosomal protein L35)
- NONO (non-POU domain containing octamer binding)
- SNRPD2 (small nuclear ribonucleoprotein D2 polypeptide)
- PSMD12 (proteasome 26S subunit, non-ATPase 12)
- MRPL14 (mitochondrial ribosomal protein L14)
- NAA38 (N-alpha-acetyltransferase 38, NatC auxiliary subunit)
- RPS15 (ribosomal protein S15)
- LGALS1 (galectin 1)

Decreased expression (6):
MEN1, DDX23, TOMM34, NLRX1, TMPRSS4, STRADA
